MAS1L knockdown 96h HA1E
Homo sapiens, Enrichr library L1000 Kinase and GPCR Perturbations

Set type: genes differentially expressed after knockdown, knockout, mutation or overexpression of the named gene
Resource: https://clue.io/

Up-regulated or higher (300):
CLK3, TOMM34, GGCX, WIPI2, ZNF257, SLC2A5, RIPOR1, ASMT, KLK14, HDAC4, CRYGC, SLC7A2, PRDM13, STAG3L1, NACA2, MED31, RGP1, GPN2, MAT1A, DOCK2, FOXK2, MEP1B, TES, PISD, TRMT44,
GPX3, SNHG3, PHF8, DARS2, SIK1, SLC18A3, CRYGD, IKZF4, DMD, TPT1, TMSB10, LOC100131298, HUNK, NXF2, RNF24, HOXA4, RELA, MFN2, FTH1P5, PPP2R1B, PDE6G, RBM19, TTLL1, SLC25A46, ZNF551,
ZNF391, ATP1B4, ADTRP, CDH3, VTI1B, INSL3, HOXC8, KCNAB2, ITIH4, RBP3, HES2, URB2, RNF34, DOCK3, YOD1, CHRNA6, DMRT1, DHDDS, TKFC, RASSF8, UCP3, KPNA3, ALLC, GNL3LP1, RPL27,
TLR6, HEXIM1, PCDHA5, ADAMTS2, FN3K, ZBTB7A, DDX18, DVL1, SPATA2L, PTPN21, KCNC3, LONRF3, SNED1, MYOM1, ASMTL-AS1, SERINC3, LENEP, RHD, PPP1R3A, ACTR5, PNPLA2, MYL10, WIZ, TMEM222, KCTD5,
NPC1, ISOC1, CHRNA5, PADI1, LOC51145, PDPN, GOLIM4, CYTH2, PDXK, IRF3, WDR55, GSTM5, OR1F2P, MFAP3, HECTD3, IRS4, IHH, TREH, LTC4S, GLI3, DDX28, GAS2L1, ADAM20, FLAD1, HOXB3,
MACO1, CASS4, SUPT7L, RPL9, DHRS11, SIGLEC15, ATP10D, JUND, SPX, DKC1, LPAR2, GINS4, LGALS13, OSGEP, FBXO40, ALX3, HP, ADNP2, ZNF175, IST1, CLCN2, EFR3B, RFX2, HDHD5, CHML,
FGF17, STARD3, PLCB2, RPS16, HTR7, COPE, FNDC8, OR10C1, CTDSP1, ALOXE3, IRF7, CHRND, EPHA1, SNORA21, BBS1, HLA-DMA, GLP1R, CABIN1, PSD4, FOXL1, DLX6, DPYSL4, OR2B6, AP4M1, CNOT4,
LOC100131510, FOXO4, KCNJ13, SIKE1, DPP3, LYPLA2, MAP3K9, ODZ3, LY86, GEMIN7, MADCAM1, PAPPA2, CNTN5, ASPHD1, CATR1, SIGLEC5, TUBG1, GNL3L, LYRM1, LINC00312, CDKN1A, MUS81, CMKLR1, ZNF10, OCLM,
PPIAL4A, CST3, CCL25, MLLT10, ZFP64, ANKH, HYDIN, MELTF, DHRS7B, CDHR2, DCLRE1C, CYLC1, ACSL3, ZNF484, CDK5R1, ATG16L1, MINDY2, ERAL1, FLJ42627, FOXRED2, AP1G1, VWA7, TAPT1, CHRNA10, BRINP2,
FAM30A, ARAF, MYBPC3, SCD, CACNG1, ID2, PI15, LAS1L, MUSK, PHAF1, FRMPD1, PHF20, SZT2, UBC, SPG7, MYH2, TBC1D22A, EML3, POU3F1, SLC2A2, ZNF614, ELL, PLA2G2E, SLC25A22, CHIC2,
IRF2BP1, ANGEL1, SLC1A5, IRF5, PEAK1, RNF31, HIF3A, RPS28, ERC2-IT1, ZBTB40, GGCT, COLEC11, RBM34, MYO1B, RPS3A, SPRING1, RIN3, DBF4B, ELAC2, MTOR, NAA40, KRT81, LYPLA2P1, VPS52, ALDH3B2,
THTPA, STK10, ZNF254, CUL1, LRRC3, PPP4C, MYO15B, MAGEL2, ACTB, DMWD, ALG8, FOXD3, PIWIL1, MFAP1, TRAP1, PCNX2, CTAGE9, UBIAD1, B4GALT3, ATF5, R3HDM2, SHANK2, IFI6, CCDC70, TMF1

Down-regulated or lower (300):
ABL2, ACHE, ACSM3, ACTR1B, ADAMTS20, ADCY9, ADGRE3, AFF2, AFM, AGBL3, AGPAT1, AIMP1, ALKBH4, ANKRD34C, AP4S1, APOBEC3G, APOL2, ARHGEF26, ARHGEF7, ARL15, ARMC7, BAZ2B, BCAS4, BCL7C, BRIP1,
C1orf21, C9, CACNA1A, CACNA1B, CACNB3, CAPN5, CCDC144A, CCN1, CD44, CDC40, CDK1, CDY1, CELA2A, CEP97, CFB, CHRDL1, CHRNB1, CHRNB3, CILK1, CLOCK, CLSTN3, CNTNAP3B, COLQ, COPS4, COPS6,
CRABP2, CRCP, CST1, CTDSPL, CXCR6, CYP2C19, CYP3A43, DBI, DCTN1, DDX19A, DEF8, DESI1, DGCR6L, DIAPH3, DKFZP434C153, DLG1, DOCK9, DRICH1, DTWD1, DVL2, DYM, EFCAB6, EGFL6, ELSPBP1, EMC9,
ENDOU, EPHX3, ERAP1, F7, FAF1, FAM149B1, FAM204A, FBXO38, FBXO4, FGB, FKBP15, FKBP4, FOXM1, FPR2, FUT6, GABARAPL1, GLRX3, GNAZ, GNPTAB, GP5, GP6, GPR45, GRIK2, GTF2A2, H2BC11,
H4C1, HERC6, HGD, HGH1, HMGXB3, HMMR, HNRNPA3P1, HSPA4, HTR3B, ICMT, IFNA8, IGH, IGHG1, IGHV5-78, IGL, IGLV6-57, IL24, IMPG1, INPP4A, INPP5K, INVS, IRAK4, IRF4, IRGQ, ITFG2,
KANK3, KAT8, KCNA3, KCNK13, KHDC1L, KIF2A, KIF4A, KLF8, KLK12, KREMEN2, KRIT1, LARP7, LAX1, LDHB, LIME1, LLGL2, LMF1, LNPEP, LOC100127886, LOC100287387, LOC100508797, LOC1720, LOC282997, LOC79999, LPA,
LPAL2, LRCH3, LRP1, LRTM1, MAGEH1, MAGIX, MAP4K4, MED7, MEG3, MIOS, MROH9, MRPL57, MRPS18B, MRPS18C, MUC1, MYBBP1A, N4BP2L2-IT2, NANS, NEB, NEIL1, NEK1, NFATC2IP, NHERF4, NIN, NLGN4Y,
NRIP2, NT5E, NUDT13, OCLN, P2RX3, PA2G4, PAQR5, PARPBP, PARVA, PAX3, PAX9, PCID2, PCIF1, PDC, PDE12, PDE1C, PDE8A, PDHB, PF4V1, PFDN1, PGM5, PHF24, PIGR, PIN1, PIN1P1,
PKD2L2, PKP3, PLA2G3, PLEKHA5, PNLIP, PON1, POTEKP, POU6F1, PPEF2, PPFIA3, PPP4R3B, PRKAB1, PRKRA, PROCR, PRODH2, PRPSAP1, PTCH1, PTH, PTPN6, RAB26, RAB3A, RABGAP1L, RABL3, RAD51D, RAD54L,
RAN, RECK, REL, RPL13P5, RTEL1, RTN4, SBSPON, SCN11A, SCN7A, SDF2L1, SH2D1A, SH3TC2, SHBG, SHPK, SIT1, SLC22A8, SLC25A16, SLC33A1, SLC5A5, SMAD9, SMC2, SNPH, SNX29P2, SOX1, SPC25,
SPP2, SPPL2B, SSBP1, ST3GAL4, STEAP4, STK38, STOML1, STRADA, SULT4A1, SUMO4, TAAR5, TAS2R7, TBL1XR1, TBX2, TEX261, TGIF1, TLR5, TM4SF1, TMPRSS2, TNFSF11, TOE1, TRIP11, TTC21B, TTTY2, TUBG2,
TXNRD2, UBE2L3, UGT8, USP49, UTP18, VN1R1, VPS35L, VSIG10, VWA8, WDR59, XRCC1, ZCCHC10, ZDHHC3, ZMYM1, ZNF136, ZNF16, ZNF174, ZNF185, ZNF234, ZNF35, ZNF355P, ZNF41, ZNF442, ZNF639, ZNF75D
